# Abiraterone acetate_NCI-H661

Organism: Homo sapiens
Source: Harmonizome dataset Tahoe Therapeutics Tahoe 100M Perturbation Atlas
Set type: drug perturbation
Association: gene-drug perturbation associations by differential expression of gene following drug perturbation
Measurement: gene expression by RNA-seq

Abiraterone acetate perturbation in NCI-H661 cell line (Tahoe Therapeutics)

Increased expression (100):
CDH6 PARD3B SRRM2 PRRC2A SHROOM3 EEF2 PRRC2C ADGRL3 HNRNPA2B1 PHLPP1 EGLN3 ARIH1 RPL3 SPRED2 BRD2 JARID2 GBE1 HYOU1 SERTAD2 ARID1A EIF4H TRPS1 NFKBIA NFIB UBAP2L
USP25 INTS6 FN1 PLEC PALM2AKAP2 SLIT2 CSMD3 TJP1 SATB2 WNK1 NCAM2 CORO1C JAZF1 PER1 GAB2 MAML2 MBOAT2 AKT2 ZEB2 XPR1 PCF11 MSRB3 MYH9 IGFBP3 SEMA3E
REV3L WDR43 GCNT2 FOS AGO2 HSPA8 PDE4D MAPK1 TTC28 CAPRIN1 PRR16 PDGFC HMGA2 FBXO11 SLC44A5 TMEM14C GLS2 CREBZF LOC102724023 ETNK1 RNF40 ADAM17 BCORL1 TNIP1 RIC1
GADD45B GPATCH2L AKT3 AGTPBP1 TIPARP TTC17 PLCG1 RIGI NAV3 CCDC102B OBSCN DDAH1 MYL9 SIK2 MED26 HNRNPC SPIRE1 NAB2 PAK4 ELOVL5 ACTN1 SPTAN1 APPBP2 CHD9 SMG6

Decreased expression (100):
HSPA5, VIM, HSP90B1, PTMA, GAPDH, GPC3, COL3A1, RPS16, SNX6, TOP2A, RPS8, WSB1, TMSB4X, PHIP, KDM3A, COL11A1, BACH2, COL1A2, NPM1, RPS6, RPS2, NUCKS1, FNDC3B, RAD21, H1-0,
MDK, RAI1, TPT1, TMSB10, PGK1, HSP90AA1, SOX2, MAP4, ANKRD33B, YWHAB, SRP54, YWHAE, APP, PCDH9, PEG10, STRN3, ZNF292, ARL6IP1, P4HA1, ZFR, ITGAV, RPLP1, PRKDC, ADGRL2, ACTR2,
THOC2, ENO1, RAB31, HNRNPK, EMP1, IMMP2L, NTM, RFPL4B, LSM14A, NAP1L1, ERC2, CALM2, ROBO1, TAF1D, RPLP2, NKTR, KPNB1, RPL36A, IRF2BP2, CSE1L, RBM39, PABPC1, TPX2, MED13L, UBE2K,
CANX, MARCKS, PDIA3, TPR, YWHAZ, RPS27A, KHDRBS1, SCAF11, RPLP0, SF3B2, HNRNPR, URI1, B2M, GNAS, ACTG1, NIPBL, RALGAPA1, PNISR, S100A10, TXNRD1, PRELID2, MACF1, RPL4, HCN1, ATRX
